Set: CPC012 HCC515 6H-BRD-K94991378-10.0
Species: Homo sapiens
Database: Enrichr library LINCS L1000 Chem Pert
Set type: genes differentially expressed after treatment with a drug or compound
Resource: https://clue.io/

Up-regulated or higher (73):
- ICOS (inducible T cell costimulator)
- HSP90B1 (heat shock protein 90 beta family member 1)
- ZSCAN5A (zinc finger and SCAN domain containing 5A)
- AKAP9 (A-kinase anchoring protein 9)
- HOMER2 (homer scaffold protein 2)
- COL11A2 (collagen type XI alpha 2 chain)
- ECEL1 (endothelin converting enzyme like 1)
- CDC42EP1 (CDC42 effector protein 1)
- ZNF787 (zinc finger protein 787)
- AASS (aminoadipate-semialdehyde synthase)
- AKAP8L (A-kinase anchoring protein 8 like)
- ANAPC5 (anaphase promoting complex subunit 5)
- ZWINT (ZW10 interacting kinetochore protein)
- POLG2 (DNA polymerase gamma 2, accessory subunit)
- NFIL3 (nuclear factor, interleukin 3 regulated)
- ELAC2 (elaC ribonuclease Z 2)
- TIMM9 (translocase of inner mitochondrial membrane 9)
- ZNHIT3 (zinc finger HIT-type containing 3)
- PMEPA1 (prostate transmembrane protein, androgen induced 1)
- HNF4G (hepatocyte nuclear factor 4 gamma)
- CYP51A1 (cytochrome P450 family 51 subfamily A member 1)
- CORO1A (coronin 1A)
- ZWILCH (zwilch kinetochore protein)
- FPGS (folylpolyglutamate synthase)
- ZNF79 (zinc finger protein 79)
- HSPH1 (heat shock protein family H (Hsp110) member 1)
- FOXC2 (forkhead box C2)
- ZNHIT6 (zinc finger HIT-type containing 6)
- PTPRJ (protein tyrosine phosphatase receptor type J)
- BSPRY (B-box and SPRY domain containing)
- DVL1 (dishevelled segment polarity protein 1)
- CDK10 (cyclin dependent kinase 10)
- DGCR11 (DiGeorge syndrome critical region gene 11)
- ZXDB (zinc finger X-linked duplicated B)
- EML3 (EMAP like 3)
- PBX1 (PBX homeobox 1)
- CCKBR (cholecystokinin B receptor)
- RRAGA (Ras related GTP binding A)
- NREP (neuronal regeneration related protein)
- ZSWIM1 (zinc finger SWIM-type containing 1)
- FNBP1 (formin binding protein 1)
- PHGDH (phosphoglycerate dehydrogenase)
- ZNF586 (zinc finger protein 586)
- MELK (maternal embryonic leucine zipper kinase)
- ZNF783 (zinc finger protein 783)
- COPZ2 (coat protein complex I subunit zeta 2)
- LOX (lysyl oxidase)
- DICER1 (dicer 1, ribonuclease III)
- CNTN1 (contactin 1)
- PRCP (prolylcarboxypeptidase)
- ZNHIT2 (zinc finger HIT-type containing 2)
- CENPC (centromere protein C)
- UBE3B (ubiquitin protein ligase E3B)
- ZSCAN18 (zinc finger and SCAN domain containing 18)
- C11orf71 (chromosome 11 open reading frame 71)
- PPAN (peter pan homolog)
- HAVCR1 (hepatitis A virus cellular receptor 1)
- ARHGAP22 (Rho GTPase activating protein 22)
- DTNA (dystrobrevin alpha)
- ZSCAN12 (zinc finger and SCAN domain containing 12)
- ZXDC (ZXD family zinc finger C)
- IGHM (immunoglobulin heavy constant mu)
- RFC2 (replication factor C subunit 2)
- REG1CP (regenerating family member 1 gamma, pseudogene)
- KXD1 (KxDL motif containing 1)
- CCL25 (C-C motif chemokine ligand 25)
- HNRNPL (heterogeneous nuclear ribonucleoprotein L)
- SLC19A4P (solute carrier family 19 member 4, pseudogene)
- FABP5 (fatty acid binding protein 5)
- ZSCAN2 (zinc finger and SCAN domain containing 2)
- CALM3 (calmodulin 3)
- DMWD (DM1 locus, WD repeat containing)
- KLHL21 (kelch like family member 21)

Down-regulated or lower (29):
AFF3, AFM, AKR1C1, ALPL, ARHGAP25, ARPP19, ATF4, ATP2B1, BEND5, CACNB1, CARMIL1, CASP10, CCL5, CPNE6, DBR1, EHBP1, EHMT1, ESRRA, GABRA4, GABRR2, IARS2, MTERF3, NIPSNAP1, PHKB, PLEKHH3,
RACK1, ZNF821, ZNF83, ZNF862
